BRD-A04553218_DEXCHLORPHENIRAMINE MALEATE_MCF7_6.0_h_10.0_um
Homo sapiens, Harmonizome dataset LINCS L1000 CMAP Signatures of Differentially Expressed Genes for Small Molecules

Set type: small molecule perturbation
Association: gene-small molecule associations by differential expression of gene following small molecule perturbation
Measurement: gene expression by L1000 assay

Increased expression (8):
- ADH1B (alcohol dehydrogenase 1B (class I), beta polypeptide)
- AMIGO2 (adhesion molecule with Ig like domain 2)
- AUTS2 (activator of transcription and developmental regulator AUTS2)
- CAMK2N1 (calcium/calmodulin dependent protein kinase II inhibitor 1)
- ENPP2 (ectonucleotide pyrophosphatase/phosphodiesterase 2)
- FGFR3 (fibroblast growth factor receptor 3)
- MAN1A1 (mannosidase alpha class 1A member 1)
- SNAI2 (snail family transcriptional repressor 2)

Decreased expression (6):
- CA12 (carbonic anhydrase 12)
- CXCL8 (C-X-C motif chemokine ligand 8)
- LTBP3 (latent transforming growth factor beta binding protein 3)
- LXN (latexin)
- RETREG1 (reticulophagy regulator 1)
- UCHL1 (ubiquitin C-terminal hydrolase L1)
